Organism: Homo sapiens
Source: Harmonizome dataset NIBR DRUG-seq U2OS MoA Box Gene Expression Profiles
Set type: drug perturbation
Association: gene-drug perturbation associations by differential expression of gene following drug perturbation
Measurement: gene expression by RNA-seq

Increased expression (3):
UBC, RPS11, CDC20

Decreased expression (6):
SSH1 IFNGR2 PRRC2B POTEF IRS1 DECR2

Set: AC-36-FB52_0.01uM
Dose=0.01uM, (5R,8S)-7-[(2S)-2-[[(2S)-2-cyclohexyl-2-[[(2R)-1-propan-2-ylpiperidine-2-carbonyl]amino]acetyl]amino]-3,3-dimethylbutanoyl]-N-[(3S)-1-(cyclopropylamino)-1,2-dioxohexan-3-yl]-10,10-dimethyl-7-azadispiro[3.0.45.14]decane-8-carboxamide (Novartis, 25260326)
Link: https://pubchem.ncbi.nlm.nih.gov/compound/25260326
